Gene list: CPC015 MCF7 24H-benzoxiquine-10.0
Species: Homo sapiens
Database: Enrichr library LINCS L1000 Chem Pert
Set type: genes differentially expressed after treatment with a drug or compound
Resource: https://clue.io/

Up-regulated or higher (27):
LOXL1 ATN1 ANKRD12 PICALM CLN5 CD81 CACNG5 RPAP1 CLN3 ASRGL1 AMZ2 ERLIN1 DNAJB4 PTK2B MYO1F CDHR1 FAM234B NOC2L AK2 PKP3 CRY2 SYNGR3 KAT6A ITGA2 HOMER2
EP300 UBQLN2

Down-regulated or lower (11):
ACOX1, APOC4, ASGR2, B4GALT7, CBFA2T2, COPS7B, DR1, G3BP1, GAPVD1, NRG1, ZNF821
